Gene list: CPC006 HCT116 6H-ski ii-40.0
Species: Homo sapiens
Database: Enrichr library LINCS L1000 Chem Pert
Set type: genes differentially expressed after treatment with a drug or compound
Resource: https://clue.io/

Up-regulated or higher (121):
- ERLIN1 (ER lipid raft associated 1)
- CLN8 (CLN8 transmembrane ER and ERGIC protein)
- REX1BD (required for excision 1-B domain containing)
- CYP2W1 (cytochrome P450 family 2 subfamily W member 1)
- ZWINT (ZW10 interacting kinetochore protein)
- RFX1 (regulatory factor X1)
- LINC00574 (long independently transcribed non-coding RNA 574)
- CBLL1 (Cbl proto-oncogene like 1)
- CTF1 (cardiotrophin 1)
- DYNC2LI1 (dynein cytoplasmic 2 light intermediate chain 1)
- CRBN (cereblon)
- BAX (BCL2 associated X, apoptosis regulator)
- ADCY2 (adenylate cyclase 2)
- RBM15B (RNA binding motif protein 15B)
- PLCE1 (phospholipase C epsilon 1)
- MTF2 (metal response element binding transcription factor 2)
- TCERG1 (transcription elongation regulator 1)
- CEP76 (centrosomal protein 76)
- POLE2 (DNA polymerase epsilon 2, accessory subunit)
- STX1A (syntaxin 1A)
- CCDC106 (coiled-coil domain containing 106)
- C5 (complement C5)
- CDHR1 (cadherin related family member 1)
- PRKAG2 (protein kinase AMP-activated non-catalytic subunit gamma 2)
- DRD2 (dopamine receptor D2)
- AKT3 (AKT serine/threonine kinase 3)
- DDX31 (DEAD-box helicase 31)
- FOXC2 (forkhead box C2)
- CROCC (ciliary rootlet coiled-coil, rootletin)
- CORO1A (coronin 1A)
- DCAF10 (DDB1 and CUL4 associated factor 10)
- EPOR (erythropoietin receptor)
- CROCCP3 (CROCC pseudogene 3)
- GRID2 (glutamate ionotropic receptor delta type subunit 2)
- KDM4B (lysine demethylase 4B)
- TSPAN3 (tetraspanin 3)
- SYNGR3 (synaptogyrin 3)
- UBQLN2 (ubiquilin 2)
- ATP2C1 (ATPase secretory pathway Ca2+ transporting 1)
- DMWD (DM1 locus, WD repeat containing)
- C11ORF48
- GABRP (gamma-aminobutyric acid type A receptor subunit pi)
- APOE (apolipoprotein E)
- PAX4 (paired box 4)
- ATXN2L (ataxin 2 like)
- ALOX5AP (arachidonate 5-lipoxygenase activating protein)
- ATP5MJ (ATP synthase membrane subunit j)
- ARPC2 (actin related protein 2/3 complex subunit 2)
- FSCN1 (fascin actin-bundling protein 1)
- HFE (homeostatic iron regulator)
- CRY2 (cryptochrome circadian regulator 2)
- CRTC3 (CREB regulated transcription coactivator 3)
- CPD (carboxypeptidase D)
- RRP8 (ribosomal RNA processing 8)
- AP1M2 (adaptor related protein complex 1 subunit mu 2)
- POLD4 (DNA polymerase delta 4, accessory subunit)
- C2CD5 (C2 calcium dependent domain containing 5)
- ADH5 (alcohol dehydrogenase 5 (class III), chi polypeptide)
- RAC2 (Rac family small GTPase 2)
- BRCA2 (BRCA2 DNA repair associated)
- ANP32A (acidic nuclear phosphoprotein 32 family member A)
- IGHMBP2 (immunoglobulin mu DNA binding protein 2)
- PACC1 (proton activated chloride channel 1)
- CCDC144A (coiled-coil domain containing 144A)
- GRAMD1B (GRAM domain containing 1B)
- DLEC1 (DLEC1 cilia and flagella associated protein)
- HSD17B11 (hydroxysteroid 17-beta dehydrogenase 11)
- CCDC22 (CCC complex scaffolding subunit CCDC22)
- MAIP1 (matrix AAA peptidase interacting protein 1)
- ERG (ETS transcription factor ERG)
- ASRGL1 (asparaginase and isoaspartyl peptidase 1)
- DNAJB4 (DnaJ heat shock protein family (Hsp40) member B4)
- ZWILCH (zwilch kinetochore protein)
- JUN (Jun proto-oncogene, AP-1 transcription factor subunit)
- CLN3 (CLN3 lysosomal/endosomal transmembrane protein, battenin)
- IDUA (alpha-L-iduronidase)
- CHCHD7 (coiled-coil-helix-coiled-coil-helix domain containing 7)
- EPN2 (epsin 2)
- MNAT1 (MNAT1 component of CDK activating kinase)
- CRYGA (crystallin gamma A)
- TBC1D1 (TBC1 domain family member 1)
- KIF2C (kinesin family member 2C)
- SMC1A (structural maintenance of chromosomes 1A)
- GTF2H3 (general transcription factor IIH subunit 3)
- ASGR2 (asialoglycoprotein receptor 2)
- ASIC2 (acid sensing ion channel subunit 2)
- BTF3P11 (basic transcription factor 3 pseudogene 11)
- GPD2 (glycerol-3-phosphate dehydrogenase 2)
- FBXL12 (F-box and leucine rich repeat protein 12)
- PKP3 (plakophilin 3)
- DCAF11 (DDB1 and CUL4 associated factor 11)
- NFIL3 (nuclear factor, interleukin 3 regulated)
- PTK2B (protein tyrosine kinase 2 beta)
- PRCP (prolylcarboxypeptidase)
- CEP72 (centrosomal protein 72)
- CACNA1I (calcium voltage-gated channel subunit alpha1 I)
- UTP25 (UTP25 small subunit processome component)
- CCL25 (C-C motif chemokine ligand 25)
- APEH (acylaminoacyl-peptide hydrolase)
- ELAVL1 (ELAV like RNA binding protein 1)
- COL8A2 (collagen type VIII alpha 2 chain)
- ADRA2A (adrenoceptor alpha 2A)
- EDA (ectodysplasin A)
- IHH (Indian hedgehog signaling molecule)
- CCKAR (cholecystokinin A receptor)
- CRYGB (crystallin gamma B)
- PAX8 (paired box 8)
- C11orf71 (chromosome 11 open reading frame 71)
- GDI2 (GDP dissociation inhibitor 2)
- NAV2 (neuron navigator 2)
- SNCA (synuclein alpha)
- NKAPD1 (NKAP domain containing 1)
- YJU2 (YJU2 splicing factor homolog)
- CRYGC (crystallin gamma C)
- PLXNA1 (plexin A1)
- SLC14A2 (solute carrier family 14 member 2)
- SLC27A3 (solute carrier family 27 member 3)
- CDX1 (caudal type homeobox 1)
- PLS1 (plastin 1)
- ARHGAP12 (Rho GTPase activating protein 12)
- ENTREP3 (endosomal transmembrane epsin interactor 3)

Down-regulated or lower (58):
- AMOT (angiomotin)
- ANAPC5 (anaphase promoting complex subunit 5)
- APOA1 (apolipoprotein A1)
- ARPP19 (cAMP regulated phosphoprotein 19)
- ATRX (ATRX chromatin remodeler)
- B4GALT7 (beta-1,4-galactosyltransferase 7)
- BAZ2A (bromodomain adjacent to zinc finger domain 2A)
- BLCAP (BLCAP apoptosis inducing factor)
- C2CD2 (C2 calcium dependent domain containing 2)
- C6orf62 (chromosome 6 open reading frame 62)
- CACNB2 (calcium voltage-gated channel auxiliary subunit beta 2)
- CALU (calumenin)
- CDC14A (cell division cycle 14A)
- CDC42 (cell division cycle 42)
- CDK1 (cyclin dependent kinase 1)
- CGA (glycoprotein hormones, alpha polypeptide)
- COPS7B (COP9 signalosome subunit 7B)
- COPS8 (COP9 signalosome subunit 8)
- CSNK1G2 (casein kinase 1 gamma 2)
- CTNNA1 (catenin alpha 1)
- DAXX (death domain associated protein)
- DCAF8 (DDB1 and CUL4 associated factor 8)
- DHRS3 (dehydrogenase/reductase 3)
- DTNA (dystrobrevin alpha)
- ERVMER34-1 (endogenous retrovirus group MER34 member 1, envelope)
- FAM234B (family with sequence similarity 234 member B)
- FGA (fibrinogen alpha chain)
- GABBR1 (gamma-aminobutyric acid type B receptor subunit 1)
- HAVCR1 (hepatitis A virus cellular receptor 1)
- HBS1L (HBS1 like translational GTPase)
- HCG4B (HLA complex group 4B)
- HSPA13 (heat shock protein family A (Hsp70) member 13)
- INTS9 (integrator complex subunit 9)
- IREB2 (iron responsive element binding protein 2)
- ISL1 (ISL LIM homeobox 1)
- ITCH (itchy E3 ubiquitin protein ligase)
- ITIH4 (inter-alpha-trypsin inhibitor heavy chain 4)
- KCNK7 (potassium two pore domain channel subfamily K member 7)
- KCTD12 (potassium channel tetramerization domain containing 12)
- LAX1 (lymphocyte transmembrane adaptor 1)
- LHCGR (luteinizing hormone/choriogonadotropin receptor)
- NOLC1 (nucleolar and coiled-body phosphoprotein 1)
- NRG1 (neuregulin 1)
- OXCT1 (3-oxoacid CoA-transferase 1)
- PAH (phenylalanine hydroxylase)
- PGRMC1 (progesterone receptor membrane component 1)
- PMS2P5 (PMS1 homolog 2, mismatch repair system component pseudogene 5)
- POLB (DNA polymerase beta)
- PPIG (peptidylprolyl isomerase G)
- PRKCI (protein kinase C iota)
- RETREG2 (reticulophagy regulator family member 2)
- SNTB2 (syntrophin beta 2)
- TASL (TLR adaptor interacting with endolysosomal SLC15A4)
- TGM1 (transglutaminase 1)
- TGM2 (transglutaminase 2)
- TUBB4B (tubulin beta 4B class IVb)
- ZNF586 (zinc finger protein 586)
- ZNF862 (zinc finger protein 862)
